Organism: Homo sapiens
Source: Harmonizome dataset LINCS L1000 CMAP Signatures of Differentially Expressed Genes for Small Molecules
Set type: small molecule perturbation
Association: gene-small molecule associations by differential expression of gene following small molecule perturbation
Measurement: gene expression by L1000 assay

Increased expression (148):
1060P11.3, ABHD4, ACKR3, ADH1B, ADIRF, AKR1C1, AKR1C2, AKR1C3, ALDH2, ALDH3B1, ANXA4, APOD, ATP2B4, BAZ2B, BTG1, BTG2, C1R, C1RL, C1S, C3, CAPN1, CARMIL1, CAV1, CCN5, CD47,
CDKN1C, CELF2, CES1, CFB, CFD, CFLAR, CLU, CMAHP, CRIP1, CRYAB, CYB5A, CYP4B1, DCN, DEFB1, DEPP1, DHCR24, DNAJC15, EFEMP1, EFNA1, EGFL6, ELF3, EPHX1, EXPH5, FBLN1, FGG,
FILIP1L, FOLR1, FOSL2, FXYD3, GAA, GLUL, GOLGA8A, GOLGA8B, GPNMB, GULP1, GUSBP3, H2AC6, H2BC12, H2BC5, HPGD, HSPB8, ID2, IFI27, IFITM1, IGFBP3, IL1B, ISG15, KRT15, KRT19, KRT4,
KRT8, LCN2, LGALS3BP, LTBP1, LXN, MAF, MFAP5, MINDY1, MME, MUC1, MX2, MXRA5, MYL9, MYO5C, NEBL, NEDD9, NRCAM, NUPR1, OPLAH, ORAI3, OSBPL9, PAPSS2, PDCD4, PDGFD, PDLIM1,
PERP, PGGHG, PIK3R1, PPL, PYCARD, RAB9A, RABGAP1L, RARRES1, RARRES2, RASSF2, RETREG1, S100A9, SCGB1A1, SCNN1A, SCPEP1, SELENBP1, SERPINA3, SERPINF1, SFN, SLC15A2, SLC1A1, SOX4, SPINT1, SPINT2, STK38L,
STS, SULF1, SULT1A1, SYBU, SYNE2, TCEAL4, TENT5A, TFPI2, TM7SF2, TMT1A, TNFSF10, TNS3, TNXB, TRIM16, TRIM29, TSC22D3, TUBA1A, VAMP8, WFDC2, WIF1, XIST, YPEL5, ZNF91

Decreased expression (180):
ABCE1 ANP32B ANP32E ANPEP APOBEC3B ASF1B ASPM ATAD2 AURKA AURKB BIRC5 BRCA1 BUB1 CCL19 CCN1 CCNA2 CCNB2 CCNF CDC20 CDC25A CDC45 CDC6 CDCA3 CDCA4 CDCA8
CDK1 CDKN3 CENPA CENPF CENPN CENPU CEP55 CHEK2 CHST2 CKS1B CKS2 CSE1L DBF4 DCK DHFR DLGAP5 DONSON DTL DUSP4 DUSP5 DUSP6 EFHD2 EGR1 EGR2 EGR3
EIF4EBP1 ENC1 EREG ESPL1 ETV5 EXO1 EZH2 FANCG FBXO5 FEN1 FOSL1 FOXM1 GAL GINS1 GINS2 GTSE1 H4C3 HBEGF HJURP HMGA1 HMGA2 HMGB2 HMMR IER3 IFRD2
IGHM IL13RA2 ITGB5 KIF11 KIF14 KIF15 KIF18B KIF20A KIF4A LBR LIG1 LMNB1 LMNB2 MAD2L1 MAP4K4 MCM10 MCM2 MCM3 MCM4 MCM5 MCM6 MCM7 MELK MKI67 MMP9
MYBL1 MYBL2 NAV3 NCAPG NCAPG2 NCAPH NDC80 NEIL3 NEK2 NETO2 NPM3 NPY NRGN NT5E NUDT11 NUSAP1 PBK PCLAF PCNA PFDN2 PHGDH PHLDA1 PHLDA2 PLAT PLAUR
PLK1 POLE2 POLR1G PRC1 PRIM1 PSAT1 PTTG1 RACGAP1 RAD51 RAD51AP1 RANBP1 RBM34 RFC2 RFC3 RFC4 RPS4Y1 RRM1 RRM2 SERPINE2 SH2B3 SHCBP1 SLC20A1 SMC2 SMC4 SMOX
SPC25 SPDL1 SPRY2 SPRY4 SRM STEAP1 STMN1 TACC3 TCL1A TIMM9 TMEM158 TMEM38B TMEM97 TMPO TOP2A TPX2 TRIP13 TTK TUBB3 TUBB4B TUBB6 TYMS UAP1 UBE2C UBE2S
UPP1 USP1 VRK1 YKT6 ZWINT

Gene set: BRD-K37687095_AZD-8330_MCF10A_24_h_1.11_um
